Organism: Homo sapiens
Source: Harmonizome dataset NIBR DRUG-seq U2OS MoA Box Gene Expression Profiles
Set type: drug perturbation
Association: gene-drug perturbation associations by differential expression of gene following drug perturbation
Measurement: gene expression by RNA-seq

Increased expression (1):
ERVW-1

Set: CC-01-PR23_0.01uM
Dose=0.01uM, Saredutant, Tachykinin NK2 Antagonists targeting TACR2 (Novartis, 104974)
Link: https://pubchem.ncbi.nlm.nih.gov/compound/104974
